# MR-16728

Organism: Homo sapiens
Source: Enrichr library LINCS L1000 Chem Pert Consensus Sigs
Set type: genes differentially expressed after treatment with a drug or compound
Resource: https://maayanlab.cloud/sigcom-lincs/#/Download

Up-regulated or higher (246):
ABCA8, ABCB1, ABCG2, ACE2, ACP5, ACSL5, ACTA2, ADD3, ADGRF5, ADGRG2, ADH1B, ADI1, ADIRF, ALDH1A3, ALOX15B, AMIGO2, ANXA6, AREG, ARHGEF18, ASB9, ASF1B, ASPN, ASRGL1, ATP1A2, ATP6V1D,
ATP8A1, ATRAID, AVEN, BASP1, BPHL, BST2, CARHSP1, CCDC69, CCL21, CD200, CD99, CISD1, CKS2, CLIC3, CLIC5, CLU, CNOT4, CNPY3, CNTNAP2, COL10A1, CST1, CTBP2, CUL3, CUTA, CXCL12,
CYP4B1, DACH1, DCBLD2, DCPH1, DDOST, DDX3Y, DES, DKK1, DNAJA3, DNAJB1, DNASE1L3, DPEP1, DPY19L1, DPYSL3, DTL, DUSP4, E2F2, EBP, EDF1, EDN3, EIF1AY, EIF2S3, EIF3G, ELOB, EMC3,
EMCN, EMP2, EPHA3, ERG, ERGIC2, ESR1, FDFT1, FGF13, FGFR4, FXR1, GALNT11, GDF15, GGPS1, GGT1, GHR, GLIPR1, GMPR, GNAS, GPC3, GPRC5A, GREB1, GUCY1A1, GULP1, HIGD2A, HLA-DRA,
HOPX, HSPA1A, IARS2, IFI27, IFI6, IFIT1, IFT27, INTS8, ISG15, JCHAIN, JPT1, KCNAB1, KDM5D, KLK2, KLK3, LDLRAD4, LDOC1, LGALS1, LGALS3, LUM, MANSC1, MAP7, MATN2, MCOLN1, MCUB,
MELK, METTL9, MGP, MICAL2, MKNK2, MMP11, MRPS16, MSLN, MSMB, MSMO1, MX1, MYBL1, MYH11, NDN, NDUFA7, NDUFB11, NME4, NPEPL1, NPY1R, NR2F1, NR2F2, NSDHL, NTAN1, OAS1, OGN,
OPN3, PACSIN3, PAGE4, PARM1, PDGFRL, PDIA3, PDLIM3, PDZRN3, PLAAT3, PLAT, PLIN3, PLN, PLPP2, PLXNC1, PMEPA1, POLR2I, PPP3CA, PRDX2, PTDSS1, PTGDS, PTPRO, PXDN, QPCT, RAD23B, RAI2,
RAPGEF4, REEP1, REPS2, REXO5, RFTN1, RFX5, RGS5, RHCG, RMND5B, RNF167, RNF43, RPL26L1, RPS4Y1, RSAD2, S100A10, SAMHD1, SAT1, SCML1, SERPINA5, SLC26A3, SLC27A2, SLC47A1, SLCO3A1, SMAD3, SORBS1,
SORD, SORL1, SPARC, SPOCK1, SRPX, ST6GALNAC5, STEAP1, STK10, STN1, STUB1, STXBP2, TAC1, TBL1X, TBX3, TECR, TIMM22, TMEM158, TMEM268, TMEM87A, TMOD1, TNNI1, TP53I3, TRIM14, TRMT112, TSPAN8,
TUBB6, UBB, UBL5, UPK1A, USP6NL, VCL, VIM, VPS28, WBP1L, WDR45, WFS1, WIF1, WT1, WWC3, ZBTB18, ZDHHC6, ZMYND8, ZNF185, ZNF589, ZNF91, ZNF93

Down-regulated or lower (249):
RGS2 SYNGR3 MTCL1 PFKFB3 S100P CKB MMP10 KLF9 KRT7 NFATC3 RAB33A SNX7 FUT9 TIMM9 SPRY1 GLUL CTSG ASCL1 BACH1 MAGEA3 KRT5 SIK1 TFF3 HK2 DNTTIP2
FCGRT CXCL13 KLHL21 LRRC40 PLXNA1 TXNIP GALNT1 NOTCH3 CEACAM8 CHST2 MAGEA6 MEF2A PIM1 AKAP9 MYH14 BTBD3 GSE1 LYZ BCAM NF1 MT1F LAP3 MT1X BGN LTF
RCAN1 ALOX5AP GTPBP8 EGLN3 PFN2 KRT17 ATP7A SELENOW SLC2A5 DUSP14 GSDMB HMG20B ZCCHC8 EPS8L2 DHRS9 AHR GCLC LRRC32 KDM6A ACKR3 ORM1 SCRG1 NDRG1 SERPINB3 MT1HL1
CSTB PHLPP1 CFB SDC2 MKNK1 GPX3 NFE2L2 TES CSTA GRB7 TRIM29 ALAS1 MARCKS CDK6 SKI TCN1 CYB5A CXCL9 GRAMD2B VASP ENO2 HSD17B2 CXCL10 GCNT3 TRPM4
MT1M CPD CBS FKBP1B MMP9 ATP2A3 COXFA4L2 ENPP2 YBX3 PNMA2 AMPD3 FASTKD5 S100A2 IGFBP1 S100A8 PDE8A SHMT2 KLF13 ELN ABCG1 SLC1A3 BCL6 VPS72 HNMT DSP
GLS GPATCH8 CCL4 AGT INSIG2 IL1R2 CA2 CLIP3 SLC39A14 SLC67A1 DMBT1 CHI3L1 SLC39A6 GAREM1 BHMT2 PAICS LY6D DEFB1 GPX2 KRT6A FABP7 IMPA2 IMPA1 ALDH1A1 CHMP4A
MT2A PLCG2 PPFIA1 JAG2 PCSK6 NFAT5 TF NREP PFKP SLC23A2 SMAD7 UFL1 FRY CRYAB DAPK1 CD40 SLC2A1 MT1G SERPINB5 KRT14 BPI FGFR3 TMEM14A FOSL2 PUS7
C1RL JAG1 RNF138 PLEKHM1 MT1E ZC3H12A VOPP1 GABBR1 PLS1 SEC24A MT1H MPC1 GAL SLC11A2 HSPA9 FABP5 CA9 ASL BMP2 STK39 IDO1 KDM7A MLXIP BEX1 PLA2G4A
PFKL STEAP3 NCOR2 HYAL1 ALG13 SOCS1 TNC GRAMD4 PLTP S100A9 LOX CD9 C1QB PLEKHB1 TSC22D3 HERC2 TSPAN1 MUC5B TMEM45A CP LIMA1 RASGRP1 RIMS3 PPP1R3C PGGHG
GSTA1 ANXA10 KRT15 BIRC3 DEFA4 BAALC SLC25A14 ARMCX2 RSU1 GOLIM4 APOC2 FCGBP MCF2L SLC4A4 STATH SOD2 ELANE MGLL PTPN1 TENT5A ADARB1 NMD3 C1QA FOXN3
